# CPC014 SKB 24H-h7270-10.0

Organism: Homo sapiens
Source: Enrichr library LINCS L1000 Chem Pert
Set type: genes differentially expressed after treatment with a drug or compound
Resource: https://clue.io/

Up-regulated or higher (187):
ABCC6, ABCD1, ACLY, ACOT9, ADD3, ADIPOR1, AGPAT1, AHCYL2, AKAP1, AKAP10, ALDH1B1, ALDOB, ALG8, ALMS1, ANGPTL2, AOX1, AP1S1, APBB2, APMAP, AQP4, ARHGAP28, ARHGDIA, ARID1A, ARL4C, ARNT,
ARPP19, ASS1, ATP5MG, ATP5MJ, ATP6V0A2, ATP6V0E1, ATXN1, BASP1, BAX, BCL7B, BEST2, BNC2, BRCA2, BZW1, C14orf93, C1QB, C2orf72, C6orf120, C6orf62, C9ORF38, CA12, CA5BP1, CA9, CACNA1D, CALM1,
CANT1, CAPN6, CAPRIN2, CARMIL1, CASP7, CCKBR, CCL18, CCND2, CD1B, CDC14B, CDK1, CDK10, CDK13, CDKN2A, CDO1, CEP104, CHMP6, CLCN6, CMPK1, CNNM3, CNOT4, COBLL1, COL1A1, CORO1A, CPE,
CPNE3, CREBL2, CS, CTNNA1, CTSS, CYB5R1, CYP39A1, DAG1, DCTN5, DDO, DHRS12, DHRS9, DHX32, DKC1, DLK2, DNAJB12, DNPH1, DPY19L2P2, DSG2, DUSP1, ELAVL4, ELK1, ENPP1, EPB41L1, EPS8L1,
ERBB2, ERBB3, EVL, FAM117A, FAS, FAXDC2, FCER1G, FGFR2, FICD, FKBP1B, FLII, FOXK2, FRMD4B, GALR3, GCAT, GHR, GINS3, GLI2, GNAI3, GNB1, GNB5, GOLGA1, GOLGB1, GP2, GRTP1,
GSDME, GTF2E2, GUCY1A1, GUCY1B2, H1-10, HFE, HLA-DRA, HMBS, HMGXB4, HNRNPL, HOMER3, HPRT1, HSPH1, IGHM, INPP1, IPO13, IQGAP1, ITGA8, KIT, KNOP1, KRIT1, LAMA3, MAP3K4, MELK, MIF,
MINDY1, MTERF3, NAXD, NFE2L2, NFKB2, NIBAN1, NOTCH1, NT5DC2, OLFML2B, PAGR1, PBX1, PGM1, PIK3R3, PLXND1, PMEPA1, PNP, PPP2R5D, PTK2B, RAB27A, RETREG2, SEPTIN6, SIRAL2, SLC35B1, SPAG7, ST6GALNAC2,
TAF7L, TCP10L3, TEDC2, TENT4A, TMEM230, TMEM259, TMEM97, TRIM2, WASHC3, ZNF586, ZNF79, ZNF862

Down-regulated or lower (198):
AASDHPPT, ABCA2, ABI2, ACTR2, ACVR1, ADD3, ADH5, ADSL, AHR, AIMP2, AKAP13, AKT3, ALDH9A1, ALDOA, ALG12, ALMS1, ALX3, ANK2, APOBEC3G, ARB2A, ARHGAP15, ARHGAP33, ARHGEF3, ARL3, ASAP2,
ASAP3, ASGR1, ATF4, ATMIN, ATP2A3, ATP6V1C1, ATP8A1, ATP8B2, ATRAID, ATXN3, AURKA, BCKDK, BCL10, BCR, BHLHE40, BICD2, BLCAP, BMP4, BTNL2, CACYBP, CAD, CAV1, CCDC106, CCDC81, CCDC91,
CCZ1, CD24, CD247, CD52, CD81, CDC14A, CDC25B, CDC45, CDH6, CDHR1, CEACAM5, CFLAR, CHIC2, CLCA1, CLEC1B, COIL, COPS2, CORT, COX7C, CREB1, CTDP1, CTRL, CUL4B, CUL9, CYTH1,
CYTH2, DDX31, DGCR6L, DICER1, DMAC2L, DNAJC6, DNTTIP2, DUS1L, EIF3M, EIF4G1, ENTREP3, EP300, EPHB1, ERLIN1, EVC, FAM131B, FBLN1, FOXD2, FOXM1, FRMPD4, GALE, GAP43, GAPDH, GNAT1, GRIK1,
GRM4, GRM5, HAX1, HBB, HDAC6, HINT1, HLA-DMA, HLF, HRC, HSD17B11, ID3, ID4, IER3IP1, IFNA14, IGFALS, IKBKB, IL1A, IL22RA1, ILK, IQGAP1, ISG20, JAK2, JPT2, KBTBD2, KCNJ5,
KCNQ1, KDM4A, KIF5C, KIR2DL2, KLK2, KNL1, LILRA2, LILRB2, LILRB3, LINC01565, LPCAT4, LSM5, MAGOHB, MAP1LC3C, MFNG, MLL4, MVB12B, NAV2, NCKAP1, NOSIP, NPHS1, NPHS2, NR2F6, NTRK2, NUCB2,
NUP133, NUP98, OXSM, P2RY14, PDE4DIP, PHC1, PHKA1, PIGV, PLK1, PLSCR2, PMM2, POLR2E, PPAN, PPP1CA, PPP2R5D, PPP4C, PRDM5, PREPL, PRKAR1B, PTGDR, PTGER3, PTPN22, RAD51B, RAP1GAP, RFC2,
RFX5, RITA1, RNMT, SH3BP5, SLC29A1, ST8SIA3, TAPBPL, TAX1BP1, TBC1D1, TCERG1, TCF12, TCF3, TESK1, TOP2A, TRIM13, TUBB6, UBE2J1, ZNF33B, ZNF839, ZNF84, ZNRF4, ZP2, ZRSR2
